# 28d PAP

Organism: Rattus norvegicus
Source: Enrichr library TG GATES 2020
Set type: genes differentially expressed in rat or human cells and tissues after a compound
Resource: https://toxico.nibiohn.go.jp/english/

Genes (109):
Ipo11, ALDR5, Aldh1b1, Rt1-ec2, Fabp5, Mrpl50, Ngdn, Clec4a1, Irf1, Jund, RPS4L, Zfp90, Sik1, Crem, Adipor2, Ppara, Scd, Lox, Sgk1, Serpine2, Abcc3, Ier5, Hyls1, Gtpbp4, Ablim3,
Ak4, Fgd4, Cyp1a2, Tle1, Enpp5, Sh3bp5, Eeig2, Slc25a25, Slc25a10, Mid1ip1, Zfp36l2, Aldh1a1, Slc13a4, Dll1, LOC102546992, Lpin1, Irs2, Fam204a, Tsc22d1, Plk2, Cidea, RT1-T24-4, Id2, Adgrv1, Sds,
Foxa3, RT1-CE5, Efna1, Pip4p2, Krt10, Cyp1a1, Inhbe, Cryab, Fam174a, Rcan1, Ugt2b34l1, Phf20l1, Slc2a5, Epha2, Clec4a3, Csgalnact1, Gsta3, Atp8a1, Rbm39, Adora2b, Mmd2, Myc, Fabp7, Ethe1, Apoa4,
Slc1a3, Abcc8, Gck, Raph1, Prtg, Igf2bp3, Igfbp1, Retsat, R3hdm2, Eci1, Dab1, Tom1l2, Klf10, Tspyl4, Gpr68, Proser2, Ugt2b1, Pklr, Cited2, Crybg2, Phf19, Extl1, Hyal3, Fam117b, Rasgef1b,
Ip6k2, Klf3, Nupr1, RT1-S3, Foxo3, Aif1, Sox7, Col4a5, Nfe2l2
